Organism: Homo sapiens
Source: Harmonizome dataset CM4AI KOLF21J CRISPRi Gene Perturbation Atlas
Set type: gene perturbation
Association: gene-gene perturbation associations by differential expression of gene A following perturbation of gene B
Measurement: gene expression by RNA-seq

Increased expression (230):
ZNF467, TDRD6, PRLH, OR51L1, UMODL1, CRX, CX3CR1, GNRHR, HLA-DRB5, ATOH8, SLC39A4, GIMAP2, OPRL1, TM4SF5, SOX18, TOMM20L, AFM, GJB5, CSTL1, KCNJ5, FETUB, SULT1A4, HLA-DPA1, CHRNB3, PSD2,
C5orf46, ASCL5, LPO, CEACAM21, RP1, TGM4, TGM1, TTC36, CD3E, WFDC13, RHOJ, TPPP, NMUR1, PRDM1, IL18R1, DEFB105A, GATA1, EBI3, NPR3, MEIG1, CYP3A43, SERTM2, TMEM190, DOK2, CLEC6A,
MS4A3, LTA, DLK2, FRK, TARM1, SBSN, PROX2, ANO1, ELOVL3, LHFPL7, UBE2L5, H2BW1, SPATA46, SPATS1, GBP4, TYROBP, MYH7, ACER1, NR0B1, TCF23, NR1H4, SLC6A4, CARD18, CTRC, SDR9C7,
ENTHD1, DHDH, NXPH3, PRSS41, EGFLAM, LOC124905976, TAS2R5, KLRF1, SLC9A2, GZMK, OR2AT4, AGT, VSX2, DDX43, ISM2, CYP26C1, EPPIN, TRHR, SPATA3, APOC4, DRD2, DRD4, MUC13, MUC17, RUMY3,
BCO1, TMEM207, CALHM3, CCL27, NANOGNB, NOX1, CYP2A6, CDHR5, SCML4, C2orf66, KLF2, RGCC, UNCX, LY6G6D, PCDHAC2, GPRC6A, MEPE, CLEC18B, PLA2G5, PHOX2A, ITGAX, TCAP, LYPD5, FBXO40, KLK7,
ZC3H11D, RBM20, MORN5, B4GALNT1, OTOP1, PRTN3, LRRC43, OR56B1, TBC1D28, GLT6D1, DUOXA1, KRT17, STAB1, PRR15L, PRRX1, TMPRSS15, TP53AIP1, DCAF8L2, PALMD, A1CF, ZNF534, GH2, SCN10A, PSORS1C2, LRP2,
HSD3B7, H2AC6, CD160, NPW, MOB1B, GSAP, TMEM69, TPH2, ITSN1, CALCB, AGTRAP, MRPS11, PLBD1, POPDC3, GPRASP1, AQP4, TMEM132D, C1QTNF7, LHX6, KCTD11, FDXACB1, YY2, ZAN, CD248, DHX36,
GCFC2, CATSPERT, GRK7, HSD11B1, HMGCS1, C22orf39, TADA3, SCUBE3, CHRM2, URGCP, IGSF23, PTGER3, TMEM31, CLCNKB, LY6G6C, TBCB, SEC22A, SENP1, PDE6B, SHBG, STAU1, ADAT2, SLC39A10, HTATIP2, TECR,
ZNF730, ALMS1, ZNF850, MAPK7, SPINK8, BICC1, GCLC, APEX1, NGDN, MT1G, PDXP, MT1F, HYCC1, GFUS, VPS4A, QKI, CFAP418, RTN4IP1, APOLTP, ARHGEF7, PKD1L2, HCFC1, TBCE, COA8, FGF2,
ARMCX4, NRIP3, TNS1, CMTM4, AOPEP

Decreased expression (129):
- PRRT1B (proline rich transmembrane protein 1B)
- SHCBP1L (SHC binding and spindle associated 1 like)
- BHLHE40 (basic helix-loop-helix family member e40)
- USP50 (ubiquitin specific peptidase 50)
- CPB2 (carboxypeptidase B2)
- C8orf74 (chromosome 8 open reading frame 74)
- CCDC38 (coiled-coil domain containing 38)
- LGI1 (leucine rich glioma inactivated 1)
- FAM181B (family with sequence similarity 181 member B)
- HIGD1C (HIG1 hypoxia inducible domain family member 1C)
- SLC22A13 (solute carrier family 22 member 13)
- COL12A1 (collagen type XII alpha 1 chain)
- DAND5 (DAN domain BMP antagonist family member 5)
- PRSS51 (serine protease 51)
- MBOAT4 (membrane bound ghrelin O-acyltransferase MBOAT4)
- C19orf67 (chromosome 19 open reading frame 67)
- C6orf58 (chromosome 6 open reading frame 58)
- PLPP4 (phospholipid phosphatase 4)
- DUSP8 (dual specificity phosphatase 8)
- SMTNL1 (smoothelin like 1)
- CSAG3 (CSAG family member 3)
- LRRC73 (leucine rich repeat containing 73)
- OVOL3 (ovo like zinc finger 3)
- TMEM17 (transmembrane protein 17)
- TNFRSF18 (TNF receptor superfamily member 18)
- GTF3C2 (general transcription factor IIIC subunit 2)
- ERAS (ES cell expressed Ras)
- CYP2A13 (cytochrome P450 family 2 subfamily A member 13)
- PRELP (proline and arginine rich end leucine rich repeat protein)
- PCDHB9 (protocadherin beta 9)
- RCHY1 (ring finger and CHY zinc finger domain containing 1)
- CCDC152 (coiled-coil domain containing 152)
- HLA-DMB (major histocompatibility complex, class II, DM beta)
- PLAC1 (placenta associated 1)
- MRPS18A (mitochondrial ribosomal protein S18A)
- JSRP1 (junctional sarcoplasmic reticulum protein 1)
- NTN5 (netrin 5)
- ZCCHC18 (zinc finger CCHC-type containing 18)
- SLC31A2 (solute carrier family 31 member 2)
- PCDHGA7 (protocadherin gamma subfamily A, 7)
- CCDC27 (coiled-coil domain containing 27)
- GNA15 (G protein subunit alpha 15)
- ARHGAP9 (Rho GTPase activating protein 9)
- MGAT4C (MGAT4 family member C)
- ERO1B (endoplasmic reticulum oxidoreductase 1 beta)
- EID3 (EP300 interacting inhibitor of differentiation 3)
- SYNE2 (spectrin repeat containing nuclear envelope protein 2)
- RPUSD1 (RNA pseudouridine synthase domain containing 1)
- CDC14A (cell division cycle 14A)
- SLC5A3 (solute carrier family 5 member 3)
- INPP4A (inositol polyphosphate-4-phosphatase type I A)
- SYT3 (synaptotagmin 3)
- PTPN18 (protein tyrosine phosphatase non-receptor type 18)
- ANKLE1 (ankyrin repeat and LEM domain containing 1)
- DTNB (dystrobrevin beta)
- IL11RA (interleukin 11 receptor subunit alpha)
- CLC (Charcot-Leyden crystal galectin)
- TMEM161B (transmembrane protein 161B)
- MDK (midkine)
- ICOSLG (inducible T cell costimulator ligand)
- PPCS (phosphopantothenoylcysteine synthetase)
- RPS6KA3 (ribosomal protein S6 kinase A3)
- SACS (sacsin molecular chaperone)
- RGPD6 (RANBP2 like and GRIP domain containing 6)
- DPRX (divergent-paired related homeobox)
- POLR1A (RNA polymerase I subunit A)
- ASMT (acetylserotonin O-methyltransferase)
- SRRM5 (serine/arginine repetitive matrix 5)
- OTOA (otoancorin)
- CLVS2 (clavesin 2)
- SEPTIN9 (septin 9)
- SLAIN2 (SLAIN family member 2)
- FAM174B (family with sequence similarity 174 member B)
- EVA1B (eva-1 homolog B)
- DMWD (DM1 locus, WD repeat containing)
- UPK1B (uroplakin 1B)
- POU2F3 (POU class 2 homeobox 3)
- SEL1L3 (SEL1L family member 3)
- EVC (EvC ciliary complex subunit 1)
- CPOX (coproporphyrinogen oxidase)
- BORCS6 (BLOC-1 related complex subunit 6)
- RPRML (reprimo like)
- LIG3 (DNA ligase 3)
- MCRS1 (microspherule protein 1)
- DDX27 (DEAD-box helicase 27)
- DIAPH1 (diaphanous related formin 1)
- URB2 (URB2 ribosome biogenesis homolog)
- TRPM1 (transient receptor potential cation channel subfamily M member 1)
- CFAP90 (cilia and flagella associated protein 90)
- COX6B2 (cytochrome c oxidase subunit 6B2)
- PRXL2C (peroxiredoxin like 2C)
- TEN1 (TEN1 subunit of CST complex)
- EPCAM (epithelial cell adhesion molecule)
- KITLG (KIT ligand)
- MICAL1 (microtubule associated monooxygenase, calponin and LIM domain containing 1)
- IZUMO1 (izumo sperm-oocyte fusion 1)
- RAPGEFL1 (Rap guanine nucleotide exchange factor like 1)
- CHST15 (carbohydrate sulfotransferase 15)
- KIN (Kin17 DNA and RNA binding protein)
- IMPACT (impact RWD domain protein)
- ZNF281 (zinc finger protein 281)
- RSPO4 (R-spondin 4)
- S100A6 (S100 calcium binding protein A6)
- GBE1 (1,4-alpha-glucan branching enzyme 1)
- DGCR2 (DiGeorge syndrome critical region gene 2)
- NTNG2 (netrin G2)
- MTIF3 (mitochondrial translational initiation factor 3)
- MTHFS (methenyltetrahydrofolate synthetase)
- YJU2 (YJU2 splicing factor homolog)
- PLPP5 (phospholipid phosphatase 5)
- RAE1 (ribonucleic acid export 1)
- ABAT (4-aminobutyrate aminotransferase)
- MRPL54 (mitochondrial ribosomal protein L54)
- CA5B (carbonic anhydrase 5B)
- ACTC1 (actin alpha cardiac muscle 1)
- PIGG (phosphatidylinositol glycan anchor biosynthesis class G (EMM blood group))
- RPS4X (ribosomal protein S4 X-linked)
- REXO1 (RNA exonuclease 1 homolog)
- RUVBL2 (RuvB like AAA ATPase 2)
- POLRMT (RNA polymerase mitochondrial)
- SLC1A2 (solute carrier family 1 member 2)
- PRPF19 (pre-mRNA processing factor 19)
- NPIPB5 (nuclear pore complex interacting protein family member B5)
- R3HCC1L (R3H domain and coiled-coil containing 1 like)
- OTUD3 (OTU deubiquitinase 3)
- BKGD (beta-keto-L-gulonate decarboxylase)
- DNAJC30 (DnaJ heat shock protein family (Hsp40) member C30)
- GPN3 (GPN-loop GTPase 3)
- WNK1 (WNK lysine deficient protein kinase 1)

Set: MBD3L3
methyl-CpG binding domain protein 3 like 3 (NCBI Entrez Gene Database, 653657)
